Organism: Homo sapiens
Source: DSigDB
Evidence: expression signature from Connectivity Map microarrays

Down in MCF7 cells (3):
FAM30A, RET, SOX9

Up in MCF7 cells (5):
ATF3 CHAC1 DDIT3 DDIT4 HSPA6

Compound: oxaprozin
